# TULP4

Organism: Homo sapiens
Source: CM4AI KOLF21J CRISPRi Gene Perturbation Atlas, Harmonizome

Up-regulated genes (239):
AADACL2, ABTB1, ACBD7, ADA, ADAD2, ADAM7, ADM2, AGPAT2, AK3, ALDH8A1, AMBP, AMER2, ANXA9, ARAP1, ARL5C, ARMH2, ATP1A4, ATP2B3, AWAT1, B3GALT2, BCL2L12, BCL7B, BIN2, BTBD8, C22orf31,
C6orf141, CABP4, CALML6, CBX8, CCDC70, CCDC89, CD48, CD5, CDH5, CELA2A, CELF3, CFAP157, CFAP54, CHST5, CLEC2B, CLEC3A, CLN3, CLPTM1, COA1, CRX, CRYGN, CSAG1, CTSS, CTXND1, CYLC1,
CYP26B1, DGCR6, DMBX1, DNAJC28, DNASE1L2, DND1, DUSP11, EFCAB5, EGFLAM, EIF1AX, ELFN2, ENAM, ERN1, EVPLL, F13B, FAM153A, FAM161B, FAM167A, FAM180B, FANCE, FBXO8, FMOD, FNDC5, FOXO4, FRG2C,
GALNT15, GATA4, GC, GCSAM, GIMAP2, GLYAT, GNAI3, GPR75, GSPT2, GTF2H4, H2BK1, HCST, HHEX, HMGA1, HNRNPA1, HORMAD1, HPD, HTR1B, IFNL4, IL17B, IL31RA, IL6R, INSYN1, IQCJ, IRAG2,
ISLR2, KCNA7, KCNJ9, KLF1, KLHDC10, KLK3, KLLN, KNG1, KRTAP13-4, LHCGR, LMX1B, LOC122526780, LPCAT2, LRRC38, LRRIQ3, LRRK2, LYRM2, MAP2K4, MAP4K2, MEIG1, MGAT4D, MGST3, MIA, MLF1, MPP4,
MREG, MRM1, MS4A4A, MSANTD1, MYADML2, MYH1, MYH13, MYOT, NAT16, NDUFAF1, NEU4, NEUROD1, NFE2L2, NHLRC1, NIBAN3, NKX2-4, NLRP9, NOTCH2NLB, NPIPB9, NXPE1, OPN1LW, OPRL1, OPRM1, OR52H1, OR5B2,
OR9H1, OSBP2, OXSR1, P2RY13, PARP15, PCDHGC5, PCNA, PGAM4, PHTF1, PLA2G4D, PLA2G5, POLR2F, POMGNT2, PPEF2, PROKR1, PRR35, PTPRN2, QPCTL, RAB30, RBBP8NL, RC3H2, RD3, RGPD6, RGS11, RGS20,
RHOXF2, RIF1, RNASE9, RNF6, RNH1, RPS6, S100A1, SCAMP1, SCNN1G, SDF2L1, SECTM1, SEMG1, SERPINA11, SERTM2, SFTPB, SH2D7, SLC15A5, SLC22A1, SLC22A17, SLC25A31, SLC35C1, SLC46A3, SLC50A1, SLCO1B3, SMIM32,
SPATA31H1, SPEF1, SPRN, SPRTN, STAT6, TAT, TBCCD1, TBXAS1, TEX48, TGM4, TIGD3, TIGD4, TMEM238L, TMEM240, TMEM82, TMPRSS13, TMPRSS4, TMSB15B, TNFSF10, TNFSF8, TOR1AIP2, TRIM10, TRIM15, TSEN15, TXNRD3,
UBAC2, UBE2M, WNT7A, XRCC5, ZBTB14, ZC3H11D, ZNF260, ZNF324B, ZNF490, ZNF492, ZNF593OS, ZNF747, ZNF792, ZNF98
